Organism: Homo sapiens
Source: Enrichr library LINCS L1000 Chem Pert
Set type: genes differentially expressed after treatment with a drug or compound
Resource: https://clue.io/

Up-regulated or higher (113):
- AASS (aminoadipate-semialdehyde synthase)
- ABCA4 (ATP binding cassette subfamily A member 4)
- ABCC6 (ATP binding cassette subfamily C member 6)
- ACP1 (acid phosphatase 1)
- ACVR1 (activin A receptor type 1)
- ADAP1 (ArfGAP with dual PH domains 1)
- ADCY2 (adenylate cyclase 2)
- ADH5 (alcohol dehydrogenase 5 (class III), chi polypeptide)
- ALDOB (aldolase, fructose-bisphosphate B)
- AMZ2 (archaelysin family metallopeptidase 2)
- ANK1 (ankyrin 1)
- ANKRD12 (ankyrin repeat domain 12)
- APOC4 (apolipoprotein C4)
- ASGR2 (asialoglycoprotein receptor 2)
- ASRGL1 (asparaginase and isoaspartyl peptidase 1)
- ATAD2 (ATPase family AAA domain containing 2)
- BCL10 (BCL10 immune signaling adaptor)
- BCR (BCR activator of RhoGEF and GTPase)
- BIRC2 (baculoviral IAP repeat containing 2)
- BMP3 (bone morphogenetic protein 3)
- BRCA2 (BRCA2 DNA repair associated)
- BRD3OS (BRD3 opposite strand)
- C5 (complement C5)
- CA4 (carbonic anhydrase 4)
- CACYBP (calcyclin binding protein)
- CAPRIN1 (cell cycle associated protein 1)
- CARD10 (caspase recruitment domain family member 10)
- CASKIN2 (CASK interacting protein 2)
- CAT (catalase)
- CBLL1 (Cbl proto-oncogene like 1)
- CCL25 (C-C motif chemokine ligand 25)
- CD81 (CD81 molecule)
- CDC14A (cell division cycle 14A)
- CDHR1 (cadherin related family member 1)
- CEP76 (centrosomal protein 76)
- CLN3 (CLN3 lysosomal/endosomal transmembrane protein, battenin)
- CPD (carboxypeptidase D)
- CRBN (cereblon)
- CREB1 (cAMP responsive element binding protein 1)
- CRY2 (cryptochrome circadian regulator 2)
- CTF1 (cardiotrophin 1)
- CTSS (cathepsin S)
- DMWD (DM1 locus, WD repeat containing)
- DNAH9 (dynein axonemal heavy chain 9)
- DNAI2 (dynein axonemal intermediate chain 2)
- DNAJC6 (DnaJ heat shock protein family (Hsp40) member C6)
- DTL (denticleless E3 ubiquitin protein ligase adapter)
- DYNC1LI2 (dynein cytoplasmic 1 light intermediate chain 2)
- ELK4 (ETS transcription factor ELK4)
- EP300 (EP300 lysine acetyltransferase)
- ERC2 (ELKS/RAB6-interacting/CAST family member 2)
- ERG (ETS transcription factor ERG)
- ERLIN1 (ER lipid raft associated 1)
- EYA2 (EYA transcriptional coactivator and phosphatase 2)
- FLJ42627 (uncharacterized LOC645644)
- GADD45B (growth arrest and DNA damage inducible beta)
- GAPDH (glyceraldehyde-3-phosphate dehydrogenase)
- GPATCH1 (G-patch domain containing 1)
- GPC4 (glypican 4)
- GRN (granulin precursor)
- HMGCS1 (3-hydroxy-3-methylglutaryl-CoA synthase 1)
- HTRA1 (HtrA serine peptidase 1)
- IGFBP1 (insulin like growth factor binding protein 1)
- INVS (inversin)
- KCNH6 (potassium voltage-gated channel subfamily H member 6)
- KLHL9 (kelch like family member 9)
- LIMCH1 (LIM and calponin homology domains 1)
- LOXL2 (lysyl oxidase like 2)
- MARS1 (methionyl-tRNA synthetase 1)
- MBNL2 (muscleblind like splicing regulator 2)
- MNAT1 (MNAT1 component of CDK activating kinase)
- MTHFD2 (methylenetetrahydrofolate dehydrogenase (NADP+ dependent) 2, methenyltetrahydrofolate cyclohydrolase)
- NPEPL1 (aminopeptidase like 1)
- NR4A2 (nuclear receptor subfamily 4 group A member 2)
- NRF1 (nuclear respiratory factor 1)
- PAX4 (paired box 4)
- PAX8 (paired box 8)
- PHKA1 (phosphorylase kinase regulatory subunit alpha 1)
- PKLR (pyruvate kinase L/R)
- PLCE1 (phospholipase C epsilon 1)
- PLXNA1 (plexin A1)
- PLXNB2 (plexin B2)
- POGLUT2 (protein O-glucosyltransferase 2)
- POLD4 (DNA polymerase delta 4, accessory subunit)
- PPP1R14B (protein phosphatase 1 regulatory inhibitor subunit 14B)
- PTGDR (prostaglandin D2 receptor)
- PTK2B (protein tyrosine kinase 2 beta)
- PTMA (prothymosin alpha)
- REEP4 (receptor accessory protein 4)
- RETREG2 (reticulophagy regulator family member 2)
- RFX1 (regulatory factor X1)
- RNF34 (ring finger protein 34)
- RPA1 (replication protein A1)
- RREB1 (ras responsive element binding protein 1)
- SIKE1 (suppressor of IKBKE 1)
- SLC14A2 (solute carrier family 14 member 2)
- SLC3A2 (solute carrier family 3 member 2)
- SOX11 (SRY-box transcription factor 11)
- SPINK2 (serine peptidase inhibitor Kazal type 2)
- SPPL2B (signal peptide peptidase like 2B)
- SQLE (squalene epoxidase)
- SRC (SRC proto-oncogene, non-receptor tyrosine kinase)
- SSTR3 (somatostatin receptor 3)
- SYNGR3 (synaptogyrin 3)
- TBC1D1 (TBC1 domain family member 1)
- TCP11L1 (t-complex 11 like 1)
- TRAPPC3 (trafficking protein particle complex subunit 3)
- USP15 (ubiquitin specific peptidase 15)
- WASHC3 (WASH complex subunit 3)
- XK (X-linked Kx blood group antigen, Kell and VPS13A binding protein)
- ZNF839 (zinc finger protein 839)
- ZNRF4 (zinc and ring finger 4)
- ZP2 (zona pellucida glycoprotein 2)

Down-regulated or lower (52):
RPN1, GREM2, ATP5MJ, RABEPK, DNAJB5, RAB3GAP2, DOCK6, ZNF79, NPR2, CACYBP, MYO1F, HADHA, LSR, ZNF783, IL16, GAS2, ARHGAP25, ELSPBP1, RAD9A, ARHGDIA, DIPK2B, ARPP19, LRRC15, LILRB3, PLEKHH3,
ZNHIT2, ARID5B, IDH3G, AKIRIN2-AS1, SLCO5A1, HAVCR1, AKR1C1, CCR1, CAD, AOAH, BICD2, PSMD9, YRDC, DTNA, MYL9, ZNHIT6, HCN2, GOLPH3, IL6ST, HROB, AKR1A1, AK2, CTRB2, CARD9, CSNK1G2,
COL6A1, DAXX

Gene set: CPC002 HA1E 6H-BRD-K91509126 (piceatannol)-10.0
